Organism: Homo sapiens
Source: Enrichr library LINCS L1000 Chem Pert
Set type: genes differentially expressed after treatment with a drug or compound
Resource: https://clue.io/

Up-regulated or higher (36):
- DSN1 (DSN1 component of MIS12 kinetochore complex)
- LIPA (lipase A, lysosomal acid type)
- KAT8 (lysine acetyltransferase 8)
- LARP1 (La ribonucleoprotein 1, translational regulator)
- PPP2R5D (protein phosphatase 2 regulatory subunit B'delta)
- ECEL1 (endothelin converting enzyme like 1)
- CYP1A2 (cytochrome P450 family 1 subfamily A member 2)
- ITGB6 (integrin subunit beta 6)
- ARHGAP19 (Rho GTPase activating protein 19)
- FGFR4 (fibroblast growth factor receptor 4)
- PRKX (protein kinase cAMP-dependent X-linked catalytic subunit)
- ITIH4 (inter-alpha-trypsin inhibitor heavy chain 4)
- PLSCR2 (phospholipid scramblase 2)
- RELB (RELB proto-oncogene, NF-kB subunit)
- PEX1 (peroxisomal biogenesis factor 1)
- RPA2 (replication protein A2)
- PARD3 (par-3 family cell polarity regulator)
- L1CAM (L1 cell adhesion molecule)
- ITCH (itchy E3 ubiquitin protein ligase)
- TCP10L (t-complex 10 like)
- MVB12B (multivesicular body subunit 12B)
- SEC23A (SEC23 homolog A, COPII component)
- KLHL26 (kelch like family member 26)
- PPFIBP2 (PPFIB scaffold protein 2)
- HUS1 (HUS1 checkpoint clamp component)
- KCNJ12 (potassium inwardly rectifying channel subfamily J member 12)
- MAPKAP1 (MAPK associated protein 1)
- CDK10 (cyclin dependent kinase 10)
- PPIA (peptidylprolyl isomerase A)
- SLC29A1 (solute carrier family 29 member 1 (Augustine blood group))
- TBXA2R (thromboxane A2 receptor)
- DTNA (dystrobrevin alpha)
- APOOL (apolipoprotein O like)
- BEST2 (bestrophin 2)
- VEGFA (vascular endothelial growth factor A)
- OGT (O-linked N-acetylglucosamine (GlcNAc) transferase)

Down-regulated or lower (25):
ABCD3, ABCF3, NRF1, EHD2, NR2F6, APBB2, FLJ42627, CNOT4, ALDH18A1, C2, DYNC2LI1, HNRNPL, ACTB, AMZ2, ALDH9A1, ADAR, BFAR, YJU2, PRG4, TSEN2, ABCA2, PNLIPRP2, CLEC1B, MAPK9, CEACAM5

Gene set: CPC015 ASC 24H-amcinonide-10.0
